GPHN
Homo sapiens, Enrichr library LINCS L1000 CRISPR KO Consensus Sigs

Set type: genes differentially expressed after knockdown, knockout, mutation or overexpression of the named gene
Resource: https://maayanlab.cloud/sigcom-lincs/#/Download

Up-regulated or higher (245):
TNNT1, ELANE, IDO1, TNNT2, DUSP10, SCGB2A1, TFRC, CRISP3, QSOX1, COL4A2, OXTR, S100A8, VLDLR, CCNA1, MYOZ2, SERPINI1, SH3GLB2, ADIRF, PILRB, NUDT9, MAP1LC3B, BIN1, SLC6A14, PLK1, FOLR1,
TGM2, CTSG, PPL, DIO2, APOD, RNASE3, EMCN, MFAP3L, GSN, S100A9, HTATIP2, CHN1, RNFT1, TARP, PI3, ALCAM, GPRC5B, TNFAIP2, GNAS, IRS2, PLPP2, IFIT1, GALNT3, SCGB1A1, CFB,
CA2, ARAP2, RSAD2, PCSK6, FASN, MET, SAT1, IFI27, PCMTD2, GPNMB, FAM3C, VCAM1, MNDA, NNMT, CXCL8, FGF13, FXYD3, KLF4, GJA1, F3, ENTPD1, PDAP1, LYPD3, MICAL2, TLE1,
CRELD2, LUM, NOTCH2NLA, PIEZO1, NFE2L1, KRT17, STOM, AZU1, ANO10, GOLGA8A, PPP3CA, MAPK6, ZBTB38, BBOX1, DAXX, IFIT3, B4GALT5, SEMA6A, QDPR, CXCL11, GALNT7, RUNX3, YTHDF1, COL15A1, RNASE2,
PTGES, TFF3, NAV3, TNFAIP6, TPD52L1, DNAJA3, ADAMTS5, CST7, AKR1C3, CXCL14, KRT7, ATP6V1G1, FIS1, ZNF652, MARCKS, SPINT1, MS4A3, DPP8, MINPP1, DEFA4, ELF5, SERPINA3, HACD1, PSAT1, MYLIP,
IFI44L, MYBPC1, RGS4, RNASE1, CLDN8, BPI, SCGB1D2, PON2, ARG1, ARL4A, CASQ2, ASRGL1, HERPUD1, ENPP2, NUP210, MNAT1, CXCL10, MYH3, SORD, RAB21, TRIP6, TIMM22, IKZF1, CSRP2, TCN1,
HSPB8, SRGN, TCIM, IER5, ACTN2, GPR37, EHF, PRG2, ABCA8, CXCL13, GRIA2, P4HB, ESRP1, GNG11, ATP8B4, FKBP11, MAP7, CEACAM8, ZNF512B, SLC75A1, PODXL, HLA-DMA, SCGB2A2, TJP2, LTF,
MXRA7, IL6, CLC, GGT1, TEX2, CHL1, SLC34A2, TACSTD2, RAB5A, RCAN1, PLK2, HMGA1, LSM5, MT1E, SLC15A2, GPRC5A, CXCL9, CYP1B1, CLIC5, PLXND1, CTSW, TPBG, LDB3, GABRP, UGCG,
BASP1, UQCRQ, HINT1, AGTR1, SPATS2L, TLK2, RASGRP1, CDS1, S100P, TSPAN1, GYG1, C4BPA, MYO1B, SEC14L1, AQP3, S100A12, SH3YL1, SERHL2, CCL5, TNFSF10, MSRB1, CD36, LRIG1, EMC3, MUC1,
HLA-DOB, SOX9, RFTN1, APOL1, STC1, RNF114, SLPI, KDM5A, TENT5A, MSLN, DEFB4A, MYH8, PPM1H, CHAC1, DEPP1, ABCA12, RTN2, IDE, GRB7, LOX

Down-regulated or lower (245):
REEP1, PBX1, ADA2, KRT19, WASF1, ZNF423, CAPZB, PEG10, C5AR1, LAPTM4A, APH1A, ALDH2, COL4A6, CXADR, RNF38, ACD, COL4A3, LTBP1, ADGRG2, ABCD3, TNS3, PSMF1, ASGR1, MAL, AOPEP,
NR2F1, APOB, RARRES2, PXMP2, VSIG4, APOA1, UNC119B, FXYD5, HDAC1, NAV2, NSG1, CTSZ, CD52, KLHL23, ETS1, EPS8L3, KIF1A, NAT1, TMEM255A, FBN2, SCG5, BST2, IGFBP5, CLEC11A, TXLNA,
ADGRG6, KRT13, FADS1, IL10RB, COLEC12, EIF1AY, MMD, NUCKS1, PRELP, KRT8, MATN2, GPX3, S100A2, ASGR2, ADORA2B, BCHE, EMP1, CTNNB1, STON1, IGFBP1, LYZ, SUSD4, DNTT, EIF5A, IQGAP2,
FAM169A, HOXC6, LAMB1, TMEM51, PDPN, SLC7A7, FN1, SRPX, THAP11, INAVA, TMEM14A, RCBTB2, GAPDH, NDC80, CDKN1B, FADS2, MEIS2, CDC20, GLDC, ALDH9A1, GPR183, DDR2, CES2, KRT15, RTN1,
CD9, PHLDA1, PRKCA, RNF130, PTGIS, CLEC7A, NOP56, FABP1, CAMK2N1, FXYD6, SNCA, LSM7, PITX1, ABCC3, FHL1, ZNF331, AEBP1, SRC, ALDH3A2, LMNB1, APOA2, THYN1, SC5D, SSBP2, BTK,
TLN1, MGP, IL27RA, SULT1A1, DLGAP5, CA12, HYOU1, AHSG, DHRS2, SERINC5, ZNF266, PFN1, PPT1, RAB20, SDHD, ACAT2, NKX3-1, DCHS1, CTDSPL, DHFR, SPRED2, BGN, ZNF232, GGPS1, TFF2,
FCGBP, ANPEP, PLA2G2A, CREB1, C1QB, CLIC1, DLK1, LEF1, EIF4A1, MTMR11, MARCKSL1, TCEAL2, HMGB2, ALB, MELK, CD200, PCP4, ZFP36L1, FBXO11, CLTB, AURKB, PRKD1, ZSCAN18, NVL, CHEK1,
NPTX2, SNX7, ANXA6, HAS2, GPSM2, AFP, PEG3, RBM34, TRAPPC4, TAX1BP3, SORL1, MNT, CKLF, KANK2, FHOD3, HMGN4, ID1, PDE6D, HS2ST1, CDS2, SH3TC1, AIDA, EPHX2, SLC47A1, ID3,
HAMP, NBL1, TF, TBL1X, MXRA5, TMT1A, MOXD1, NINL, MYH10, NDRG1, ARG2, APOH, ARHGAP32, MMP2, CEBPZ, TUBB2B, PDGFRA, LHFPL2, GCHFR, ALDH1A2, DZIP1, CRIP1, NMU, FANCL, FERMT1,
RBP1, ITM2C, IL1R1, LPAR6, RBP4, TTC19, BMP4, KDM5D, ADGRL2, ANG, NDN, RIPK4, SCG2, ABAT, C7, HNRNPA0, GLS, ARRB2, TMEM106C, AMIGO2
